Gene set: LJP005 MCF10A 3H-XMD16-144-10
Species: Homo sapiens
Database: Enrichr library LINCS L1000 Chem Pert
Set type: genes differentially expressed after treatment with a drug or compound
Resource: https://clue.io/

Up-regulated or higher (46):
HOXC6, RAMP1, HSPA1A, NQO1, CDKN1A, CSRP2, PROM1, SKAP2, RGS2, PECAM1, ALDH3B2, INSIG1, ARG2, CRISPLD2, H2BC12L, SDC2, TM7SF2, UCP2, ATF3, NFIL3, PMAIP1, TSC22D3, NR4A1, EGR1, GRAMD1C,
KIF2C, IDI1, ASRGL1, KLF2, HSPA2, IDH2, CLDN10, AKR7A2, HSPA6, ID2, CHI3L1, H2BC12, TNNT1, DHCR7, FOSB, DNAJB1, MLF1, SELENOW, BBOX1, GSTM3, TMEM45A

Down-regulated or lower (69):
JUN, EPB41L4B, NET1, AUTS2, MAP1B, IL1A, MARCKS, NAV2, DST, EFS, LTF, CAB39, JADE2, DACH1, RPIA, SPP1, RRS1, CSTA, DUSP6, F3, ADRB2, ELANE, CLDN8, FBN2, RIN2,
MNDA, NRN1, SERPINE1, LPAR1, BEX1, PHLDA1, CHST2, GLIPR1, CEACAM6, CD24, SAMSN1, DCLK1, EPB41L3, ADORA2B, AIM2, BIRC2, EREG, SCD5, MS4A1, COL4A6, CDCA4, CHD7, SUV39H1, NRG1, HMGA2,
SYBU, RTN1, RNASE2, CFLAR, TFF1, RBM34, EGFR, JAG1, CCND2, NPTX1, COL4A5, SLC39A8, BASP1, PLAC8, MET, MYC, FEZ1, PTHLH, NTRK2
